# LJP005 MDAMB231 24H-AS-601245-0.37

Organism: Homo sapiens
Source: Enrichr library LINCS L1000 Chem Pert
Set type: genes differentially expressed after treatment with a drug or compound
Resource: https://clue.io/

Up-regulated or higher (11):
C1orf115, CPM, CXADR, DGKZ, GDF15, MMP7, RORA, SFN, STXBP6, TUBB2A, VTCN1

Down-regulated or lower (11):
FKBP11, GREM1, GRIA2, GSTZ1, IFRD2, ITGAE, NAMPT, SNAI2, SPP1, TGM2, VCAN
